# CPC006 MCF7 24H-BRD-K71726959-122.55

Organism: Homo sapiens
Source: Enrichr library LINCS L1000 Chem Pert
Set type: genes differentially expressed after treatment with a drug or compound
Resource: https://clue.io/

Up-regulated or higher (16):
- ARHGAP26 (Rho GTPase activating protein 26)
- ARHGAP35 (Rho GTPase activating protein 35)
- B4GALT1 (beta-1,4-galactosyltransferase 1)
- BNIP3L (BCL2 interacting protein 3 like)
- CCNF (cyclin F)
- CEP104 (centrosomal protein 104)
- CRY2 (cryptochrome circadian regulator 2)
- CYP2J2 (cytochrome P450 family 2 subfamily J member 2)
- DKK3 (dickkopf Wnt signaling pathway inhibitor 3)
- DR1 (down-regulator of transcription 1)
- MCM3 (minichromosome maintenance complex component 3)
- NRP1 (neuropilin 1)
- PECR (peroxisomal trans-2-enoyl-CoA reductase)
- TCERG1 (transcription elongation regulator 1)
- TCTA (T cell leukemia translocation altered)
- VPS26C (VPS26 endosomal protein sorting factor C)

Down-regulated or lower (14):
ABHD2, ADD3, ARMC8, ATP8B4, BZW1, CCDC81, CHD7, CIB2, CXCL2, SLC19A4P, TAF6, TSPAN3, TUBB6, WASHC3
